CRCGN010_HEPG2_24H:K03
Homo sapiens, Harmonizome dataset Carcinogenome Chemical Perturbation Carcinogenicity Signatures

1,2-dichlorobenzene 10.1 um perturbation at 24 h in HEPG2 (Carcinogenome)

Set type: small molecule perturbation
Association: gene-small molecule perturbation associations by differential expression of gene following small molecule perturbation
Measurement: gene expression by L1000 assay

Increased expression (30):
- P4HTM (prolyl 4-hydroxylase, transmembrane)
- CARMIL1 (capping protein regulator and myosin 1 linker 1)
- CXCR4 (C-X-C motif chemokine receptor 4)
- ADGRE5 (adhesion G protein-coupled receptor E5)
- AMDHD2 (amidohydrolase domain containing 2)
- SYNE2 (spectrin repeat containing nuclear envelope protein 2)
- ADRB2 (adrenoceptor beta 2)
- LCN2 (lipocalin 2)
- CXCL2 (C-X-C motif chemokine ligand 2)
- NUDT9 (nudix hydrolase 9)
- NUP133 (nucleoporin 133)
- CHN1 (chimerin 1)
- RPP38 (ribonuclease P/MRP subunit p38)
- HERC6 (HECT and RLD domain containing E3 ubiquitin protein ligase family member 6)
- PRR15L (proline rich 15 like)
- MLLT11 (MLLT11 transcription factor 7 cofactor)
- IKBKE (inhibitor of nuclear factor kappa B kinase subunit epsilon)
- GPATCH8 (G-patch domain containing 8)
- CEBPZ (CCAAT enhancer binding protein zeta)
- PPARG (peroxisome proliferator activated receptor gamma)
- PRKCH (protein kinase C eta)
- KIF5C (kinesin family member 5C)
- CORO1A (coronin 1A)
- ZFP36 (ZFP36 zinc finger CCCH-type)
- KLRB1 (killer cell lectin like receptor B1)
- CDK4 (cyclin dependent kinase 4)
- TRPV6 (transient receptor potential cation channel subfamily V member 6)
- NPDC1 (neural proliferation, differentiation and control 1)
- GZMH (granzyme H)
- NOSIP (nitric oxide synthase interacting protein)

Decreased expression (24):
TARBP1, VAT1, HSD17B11, LDHD, WASHC4, TLCD3A, CDKN1B, SNX11, DCK, PDZD2, LAP3, IARS2, LOC124907782, PPP2R5E, NRIP1, TLR4, PRPF4, LSM5, EIF5, CCNB1, YTHDF1, MAPK13, HERPUD1, SPAG4
